CPC009 HT29 6H-BRD-K77547920-10.0
Homo sapiens, Enrichr library LINCS L1000 Chem Pert

Set type: genes differentially expressed after treatment with a drug or compound
Resource: https://clue.io/

Up-regulated or higher (92):
- ACAA2 (acetyl-CoA acyltransferase 2)
- ACTL7B (actin like 7B)
- ADH5 (alcohol dehydrogenase 5 (class III), chi polypeptide)
- AKR1B1 (aldo-keto reductase family 1 member B)
- ALDH3A1 (aldehyde dehydrogenase 3 family member A1)
- ALDOB (aldolase, fructose-bisphosphate B)
- AMZ2 (archaelysin family metallopeptidase 2)
- AP1M2 (adaptor related protein complex 1 subunit mu 2)
- APEH (acylaminoacyl-peptide hydrolase)
- APOE (apolipoprotein E)
- AQP1 (aquaporin 1 (Colton blood group))
- ARFRP1 (ARF related protein 1)
- ARHGAP35 (Rho GTPase activating protein 35)
- ASB4 (ankyrin repeat and SOCS box containing 4)
- ASRGL1 (asparaginase and isoaspartyl peptidase 1)
- ATG9A (autophagy related 9A)
- AZGP1P1 (AZGP1 pseudogene 1)
- BAP1 (BRCA1 associated deubiquitinase 1)
- BAZ2A (bromodomain adjacent to zinc finger domain 2A)
- BCL10 (BCL10 immune signaling adaptor)
- BCLAF1 (BCL2 associated transcription factor 1)
- CALM3 (calmodulin 3)
- CAPZA2 (capping actin protein of muscle Z-line subunit alpha 2)
- CAPZB (capping actin protein of muscle Z-line subunit beta)
- CCL18 (C-C motif chemokine ligand 18)
- CCR9 (C-C motif chemokine receptor 9)
- CDC40 (cell division cycle 40)
- CES2 (carboxylesterase 2)
- CLDN7 (claudin 7)
- CNMD (chondromodulin)
- COPZ2 (coat protein complex I subunit zeta 2)
- CREB3L1 (cAMP responsive element binding protein 3 like 1)
- CYLD (CYLD lysine 63 deubiquitinase)
- DICER1 (dicer 1, ribonuclease III)
- DLEC1 (DLEC1 cilia and flagella associated protein)
- DNAI2 (dynein axonemal intermediate chain 2)
- EDA2R (ectodysplasin A2 receptor)
- EML3 (EMAP like 3)
- EPB41L2 (erythrocyte membrane protein band 4.1 like 2)
- EPOR (erythropoietin receptor)
- EPS8 (EGFR pathway substrate 8, signaling adaptor)
- ESR1 (estrogen receptor 1)
- GATA3 (GATA binding protein 3)
- HADHA (hydroxyacyl-CoA dehydrogenase trifunctional multienzyme complex subunit alpha)
- HAGH (hydroxyacylglutathione hydrolase)
- HCG4 (HLA complex group 4)
- HEBP1 (heme binding protein 1)
- HFE (homeostatic iron regulator)
- HNF4G (hepatocyte nuclear factor 4 gamma)
- HOMER2 (homer scaffold protein 2)
- HSP90B1 (heat shock protein 90 beta family member 1)
- HSPH1 (heat shock protein family H (Hsp110) member 1)
- ITGB3 (integrin subunit beta 3)
- JPT2 (Jupiter microtubule associated homolog 2)
- KAT7 (lysine acetyltransferase 7)
- KBTBD2 (kelch repeat and BTB domain containing 2)
- KHDRBS3 (KH RNA binding domain containing, signal transduction associated 3)
- KLHL21 (kelch like family member 21)
- LIMCH1 (LIM and calponin homology domains 1)
- MAU2 (MAU2 sister chromatid cohesion factor)
- MELK (maternal embryonic leucine zipper kinase)
- MPC2 (mitochondrial pyruvate carrier 2)
- MSH6 (mutS homolog 6)
- NPBWR2 (neuropeptides B and W receptor 2)
- NPRL3 (NPR3 like, GATOR1 complex subunit)
- NR2F6 (nuclear receptor subfamily 2 group F member 6)
- PLXNA1 (plexin A1)
- PMM2 (phosphomannomutase 2)
- PMP22 (peripheral myelin protein 22)
- PMPCA (peptidase, mitochondrial processing subunit alpha)
- PNLIPRP2 (pancreatic lipase related protein 2 (gene/pseudogene))
- POLD4 (DNA polymerase delta 4, accessory subunit)
- POLG2 (DNA polymerase gamma 2, accessory subunit)
- PPP1R14B (protein phosphatase 1 regulatory inhibitor subunit 14B)
- PRX (periaxin)
- PRY (PTPN13 like Y-linked)
- PTK2B (protein tyrosine kinase 2 beta)
- RARB (retinoic acid receptor beta)
- RBMX (RNA binding motif protein X-linked)
- RPA1 (replication protein A1)
- RPL18 (ribosomal protein L18)
- RREB1 (ras responsive element binding protein 1)
- SH3BP5 (SH3 domain binding protein 5)
- SIKE1 (suppressor of IKBKE 1)
- SLC25A13 (solute carrier family 25 member 13)
- SLC27A3 (solute carrier family 27 member 3)
- SLC3A2 (solute carrier family 3 member 2)
- SOX11 (SRY-box transcription factor 11)
- ST3GAL6 (ST3 beta-galactoside alpha-2,3-sialyltransferase 6)
- TCERG1 (transcription elongation regulator 1)
- UTP14A (UTP14A small subunit processome component)
- XRCC4 (X-ray repair cross complementing 4)

Down-regulated or lower (42):
- CCNC (cyclin C)
- OAZ2 (ornithine decarboxylase antizyme 2)
- KCNA2 (potassium voltage-gated channel subfamily A member 2)
- ZNF83 (zinc finger protein 83)
- TPI1 (triosephosphate isomerase 1)
- MEIS3P1 (Meis homeobox 3 pseudogene 1)
- COPS8 (COP9 signalosome subunit 8)
- ANAPC5 (anaphase promoting complex subunit 5)
- MAPKAPK2 (MAPK activated protein kinase 2)
- DDX3X (DEAD-box helicase 3 X-linked)
- YRDC (yrdC N6-threonylcarbamoyltransferase domain containing)
- DTNA (dystrobrevin alpha)
- LMX1B (LIM homeobox transcription factor 1 beta)
- NRSN2 (neurensin 2)
- PRKCI (protein kinase C iota)
- KLK13 (kallikrein related peptidase 13)
- MTMR7 (myotubularin related protein 7)
- PLCB3 (phospholipase C beta 3)
- BLOC1S1 (biogenesis of lysosomal organelles complex 1 subunit 1)
- TIMM10B (translocase of inner mitochondrial membrane 10B)
- MPP3 (MAGUK p55 scaffold protein 3)
- CS (citrate synthase)
- ADK (adenosine kinase)
- GPRASP3 (G protein-coupled receptor associated sorting protein family member 3)
- HESX1 (HESX homeobox 1)
- COL6A1 (collagen type VI alpha 1 chain)
- PVR (PVR cell adhesion molecule)
- WASF3 (WASP family member 3)
- AKTIP (AKT interacting protein)
- SRCAP (Snf2 related CREBBP activator protein)
- CALY (calcyon neuron specific vesicular protein)
- TP53BP1 (tumor protein p53 binding protein 1)
- BLNK (B cell linker)
- HAVCR1 (hepatitis A virus cellular receptor 1)
- BAIAP3 (BAI1 associated protein 3)
- DDR1 (discoidin domain receptor tyrosine kinase 1)
- PSMD10 (proteasome 26S subunit, non-ATPase 10)
- AGPAT1 (1-acylglycerol-3-phosphate O-acyltransferase 1)
- CTTN (cortactin)
- NR2E3 (nuclear receptor subfamily 2 group E member 3)
- DHDDS (dehydrodolichyl diphosphate synthase subunit)
- IRF5 (interferon regulatory factor 5)
